LJP006 MCF10A 24H-torin-1-1.11
Homo sapiens, Enrichr library LINCS L1000 Chem Pert

Set type: genes differentially expressed after treatment with a drug or compound
Resource: https://clue.io/

Up-regulated or higher (132):
NOP53 STK38L SOX4 POLD4 SQSTM1 BCAS3 GPX4 ITGAV PNRC1 LGALS1 DCN FAXDC2 BNIP3L TCEAL4 ITGB4 IL1B DUSP4 CDH3 GADD45A TGFB1I1 FHL1 TIMP2 CCNG2 SULF1 SPINT1
CDH13 HIGD2A APOD IFITM1 AMIGO2 LAMB3 FABP4 TGFBR2 MARCKS OPTN RARRES1 TRIM8 RASGRP1 AHNAK TUBA1A LTBP1 MAP4K4 H2AC25 DSP GM2A MTMR11 SERPINF1 MGLL ZNF91 LAMA3
ITGB5 TPP1 BASP1 FZD7 NT5E DNAJB2 LGALS3 KYNU AHNAK2 TPM2 SRPX YWHAZ NGRN ARMCX1 EGFR ERBB2 DIAPH2 TPM1 XIST FAM171A1 ARMCX2 TSC22D3 EMP1 BTG1 GSN
ATP9A CIRBP IRS2 HMGA2 STC1 KDM5B AREG MET SLC24A3 IGFBP7 IL13RA1 ABCC3 INPP4B LAMC2 JAG1 LXN VPS13B LTA4H PAM TNIP1 FEZ1 IDS MGAT4B PAPSS2 TFPI2
RTL8C MICAL1 SNCA DEPP1 ANXA4 YPEL5 GAS6 TNS3 FN1 MYL9 TUBB6 ADAMDEC1 MUC1 ADIRF RRAS GPR137B RGS10 MTSS1 IRS1 AVPI1 MICAL2 PDGFC SNHG32 INHBA C14orf132
MT1F ZC2HC1A IGFBP3 IGBP1 PTK2B LDOC1 LTBP2

Down-regulated or lower (155):
ANP32E, AQP3, ASF1B, ASRGL1, ATAD2, ATF5, ATP1B1, ATP5MC1, AURKA, AURKB, BARD1, BIRC5, BLMH, BRCA1, BUB1, CALR, CCNA2, CCNF, CDC20, CDC25A, CDC45, CDC6, CDC7, CDCA3, CDK1,
CDK2, CDKN3, CEACAM1, CENPN, CENPU, CEP55, CKS2, CLU, CXCL14, CYCS, DBF4, DDIT4, DEPDC1, DHFR, DLGAP5, DONSON, DTL, ECI2, EIF5A, EXO1, EZH2, FAM111A, FANCG, FEN1, FGFR3,
FKBP11, FOXM1, GAL, GBP1, GCH1, GINS1, GINS2, GINS3, GTSE1, H2AX, HACD3, HAT1, HMGB1, HMGB2, IFI44, IGKC, IL13RA2, ITGAE, KIF18B, KIF20A, LBR, LIG1, LMNB1, LTF, MCAM,
MCM10, MCM2, MCM3, MCM4, MCM5, MCM6, MCM7, MELK, MICB, MOCS2, MUC5B, MYBL2, MYBPC1, MYCBP, NCAPG, NCAPG2, NCAPH, NDC80, NEK2, NPY, NUSAP1, OIP5, PA2G4, PARP2, PBK,
PCCB, PCLAF, PCNA, PHGDH, PLK1, POLE2, POLR3K, POP5, PPP2R1B, PRC1, PRIM1, PRKCH, PRPF4, PRPS1, PSAT1, RBBP8, RCAN1, RFC2, RFC3, RFC4, RFC5, RRM1, RRM2, S100A4, SCGB2A1,
SCML1, SDF2L1, SHCBP1, SKP2, SNRPB, SORD, SPC25, SRM, SUB1, SUV39H1, TACC3, TCN1, TFAM, TIMELESS, TIPIN, TK1, TMEM97, TMPO, TMX1, TPD52, TPX2, TRIP13, TSPAN8, TUBG1, TYMS,
UBE2S, UBR7, VRK1, ZWILCH, ZWINT
